Organism: Homo sapiens
Source: Harmonizome dataset CM4AI KOLF21J CRISPRi Gene Perturbation Atlas
Set type: gene perturbation
Association: gene-gene perturbation associations by differential expression of gene A following perturbation of gene B
Measurement: gene expression by RNA-seq

Increased expression (327):
ACSL5, MIXL1, SIGLEC15, HRG, HMX2, CXCL2, TUBA4B, GNMT, PLCD4, PDF, ANKRD31, TRIM74, RUFY4, PLA2G4B, CARMIL3, GIPR, MANSC4, LRRC56, OR10AG1, BOLL, H2BC26, ITGA10, FAM167A, TMPRSS11D, ZBTB47,
TMEM229A, ZNF547, TCP11L2, KLHL34, PTGER2, SERPINB8, GDA, WFDC6, LY6G6D, EIF3CL, TGM2, ITIH6, CRYGC, STOML1, LRRC61, TPPP, OOSP1, PABPC1L2A, VCX, OR4D9, BMP5, CAPS, PRDM16, VSX1, SPHK1,
SAMD11, CRYGN, SAMD15, MRC1, PRR29, ZNF396, CYP3A43, SLC22A8, IL32, ANGPTL3, OPN1SW, KCTD4, PPP1R36, PADI3, PARVG, MROH5, KIF12, ICAM5, RTP1, GPAT2, STAP1, HOXD13, RNASE1, COX8C, RASGRF1,
G6PC2, RDH16, SPON2, RDH8, GOLGA6L4, PDE6A, NR1I3, MSX1, FGD2, SACK1A, SLC26A1, ZIC4, FGL1, DNASE1L2, GLUD2, PITPNM3, PLXDC1, ABCC9, ABCC3, THPO, ZBTB16, IRF4, CCDC13, POMC, OR5H2,
ATP13A4, FAM3D, USH1G, SCARA5, SRL, LIX1, SERPINE1, C8orf48, SGPP2, CXCL1, RAPSN, TPSD1, TMEM179, NFAM1, F7, GUCY2F, OR10K2, RGPD4, ABHD15, MEIKIN, DPPA3, UBE2U, C1QTNF1, OR2AG1, GJB5,
SHC2, CSMD3, ASB14, SLC30A4, SCN7A, FCRL5, GPR20, MYOM2, LYNX1, SLC39A5, IDUA, OTOGL, SLC7A9, IHO1, CATIP, C20orf144, GLYATL1B, LIPT2-AS1, TG, FCMR, SCUBE2, RPS21-DT, PLD6, PDCD1LG2, CDH17,
PDZRN4, DHH, TEKT2, LAIR1, CFAP141, MEIOSIN, UBE2L5, CLEC4G, HUS1B, HSD17B1, HSD17B8, COX6A2, CGB2, C2CD4D, AGXT2, OTOP2, CA5A, SERPINB3, ADAM12, CIMAP2, CCDC78, TTC22, EVI2A, NPM2, GOLGA8K,
RIIAD1, CCDC170, NLRP14, CHST5, SPATA31H1, ANKRD42-DT, ABLIM3, DAW1, SOSTDC1, AKR7A3, CD27, LYPD5, TRIM7, GSC2, LGALS14, KLHL15, CLUL1, INSL3, LMAN1L, PTHLH, HJV, TEX35, VTCN1, GPR45, DAND5,
FRG2C, AMER3, EPO, ALOX15B, POM121L2, SEC22B, KPNA4, OR2T8, COL11A2, MFSD6L, LELP1, HHIPL2, ZNF534, MASP1, AGBL1, IL10RA, GABRD, TRAM1L1, CD80, LCP1, AQP1, OR14A16, CLCA1, SLC22A6, CYP2C19,
ANO3, SMIM22, PHOSPHO1, HAO2, FATE1, LYG2, ARMH2, ODAD1, CRYBB2, PKHD1L1, CFAP65, CTAGE9, CPSF4L, PF4, DQX1, HSD17B13, SPTBN5, SMIM41, TNNC1, RAG1, CLIC5, OXGR1, CDC20B, NPIPA7, ADNP,
PRKCI, GJA9, HSPG2, WASHC2A, SDF4, EBLN2, NRM, COQ10B, ADAM9, LRRC4B, UHRF2, PLXNA1, CTH, MIIP, OTUD7B, GPR39, PLEC, C19orf84, OXTR, HS3ST3B1, CKAP2, PPP1R2, NSUN4, WWOX, TRHR,
ARHGAP21, TENT5D, BNC1, POLM, ALDH1L1, ADGRA2, GBX1, GATA6, ZNF484, LHFPL4, CDK19, WIZ, EXPH5, DYNC2I1, BAG6, USP31, COMMD1, ROBO1, POM121, GPN1, STARD10, ORC1, MED24, ENTREP3, SQLE,
PUS1, KLF6, DOCK7, SPRYD4, TTLL7, KLF8, UBR5, ANKRD10, HEXD, AHCYL1, RPP25L, EYA3, TMX1, BORCS6, CISD2, STIM2, CDCA3, IFT57, TADA1, PTGR2, TSEN15, RNASEH2B, SLC12A6, GRIK5, RAB21,
MYO6, XPR1

Decreased expression (187):
RPS12, VWC2, REEP1, NACA2, SFXN3, ALPK1, LYST, SMKR1, MAGEA4, PSMD2, BTN1A1, NYAP1, LZTR1, TRPV3, SH3RF1, TTLL2, IL17C, ADAMTS18, NOXRED1, MYT1L, MST1, SPR, C1D, NUDT18, PLK3,
ATP8B4, SMC1A, ABCC4, SYCP1, DDX43, ST6GALNAC5, ARL1, ACP3, SHLD2, LRATD1, POU2AF3, NOTCH4, CPN1, SPACDR, SP140L, CCDC175, FNDC11, CEL, SEMA4G, OAF, SAXO4, RBM5, NUCB1, TEKT3, PPP1R14A,
ACSL6, NTF4, TFF3, TMPRSS5, CHRNA4, C2CD4C, SLC24A2, KCNJ10, UQCRHL, PDZD2, RPL29, VDR, MRPL21, EIF5A2, MXD4, MFSD1, GPATCH2L, H4C2, SLC4A11, SUSD4, HIF1A, SLC7A5, CD81, NDUFB4, ATP9A,
EDC4, THEMIS2, HUS1, NBPF11, SOCS5, TMEM269, COL10A1, TPT1, MTRFR, GADD45GIP1, TMCC2, TBC1D19, SNX16, MCM9, ZNF624, GPR139, MARCHF8, CCT5, ELOA, MTCP1, VPS26B, MRPL23, FABP7, VPS28, ITGAE,
ULK3, STRN4, TCEAL1, TRAF1, FMNL1, BAX, KLK10, COL21A1, RAD18, RNMT, NPIPB12, OTUD1, BMI1, CMKLR2, ADPRHL1, RPS10, CXCL3, DUSP12, RPL32, NUF2, POLR2K, GCC2, CASP8AP2, CCDC34, PIGX,
RPL24, PSMA5, TUBA1C, PARD6G, MYL6, MTG2, THSD7A, IL17RE, SLC27A5, NDUFA10, EXOSC6, PPP1R3F, LTB4R, GPX3, NRL, PROM1, FAM171A1, TFG, RNF157, GTF2IRD1, FYN, FKBP8, EFEMP1, VPS36, CMC2,
VPS33A, TUBB4B, CD2AP, SRSF6, THOC1, LPCAT4, PRDX6, RPL28, HINT1, RBM10, ITGB1, RAPGEF1, POLR1B, FBXL20, UBE2I, IRGQ, FAM241B, FAM184A, PTN, RAB15, PPP2R5A, NARF, NBPF12, RDX, ZNF253,
ARHGEF1, FIGNL2, ANAPC11, SLC47A1, MATN4, NUDT2, KCNH1, MESP2, PCDHGA5, SLC7A10, ASPG, FAM47E

Gene list: SCN1B
sodium channel, voltage gated, type I beta subunit. Voltage-gated sodium channels are heteromeric proteins that function in the generation and propagation of action potentials in muscle and neuronal cells. They are composed of one alpha and two beta subunits, where the alpha subunit provides channel activity and the beta-1 subunit modulates the kinetics of channel inactivation. This gene encodes a sodium channel beta-1 subunit. Mutations in this gene result in generalized epilepsy with febrile seizures plus, Brugada syndrome 5, and defects in cardiac conduction. Multiple transcript variants encoding different isoforms have been found for this gene.[provided by RefSeq, Oct 2009] (NCBI Entrez Gene Database, 6324)
